Organism: Homo sapiens
Source: Enrichr library LINCS L1000 Chem Pert
Set type: genes differentially expressed after treatment with a drug or compound
Resource: https://clue.io/

Up-regulated or higher (104):
- ABI2 (abl interactor 2)
- ABL1 (ABL proto-oncogene 1, non-receptor tyrosine kinase)
- ACOX1 (acyl-CoA oxidase 1)
- AHI1 (Abelson helper integration site 1)
- ALDH1L1 (aldehyde dehydrogenase 1 family member L1)
- ALOX5AP (arachidonate 5-lipoxygenase activating protein)
- APOE (apolipoprotein E)
- APOOL (apolipoprotein O like)
- ARHGAP28 (Rho GTPase activating protein 28)
- ARIH1 (ariadne RBR E3 ubiquitin protein ligase 1)
- ASB6 (ankyrin repeat and SOCS box containing 6)
- ATP5F1C (ATP synthase F1 subunit gamma)
- ATXN2L (ataxin 2 like)
- BATF (basic leucine zipper ATF-like transcription factor)
- C2orf68 (chromosome 2 open reading frame 68)
- C6orf62 (chromosome 6 open reading frame 62)
- CA12 (carbonic anhydrase 12)
- CACNA1D (calcium voltage-gated channel subunit alpha1 D)
- CACYBP (calcyclin binding protein)
- CAPZA2 (capping actin protein of muscle Z-line subunit alpha 2)
- CBFA2T2 (CBFA2/RUNX1 partner transcriptional co-repressor 2)
- CBLL1 (Cbl proto-oncogene like 1)
- CCDC144A (coiled-coil domain containing 144A)
- CCL8 (C-C motif chemokine ligand 8)
- CCR3 (C-C motif chemokine receptor 3)
- CD40 (CD40 molecule)
- CD58 (CD58 molecule)
- CDK13 (cyclin dependent kinase 13)
- CDK2 (cyclin dependent kinase 2)
- CDK2AP1 (cyclin dependent kinase 2 associated protein 1)
- CDK4 (cyclin dependent kinase 4)
- CDS2 (CDP-diacylglycerol synthase 2)
- CFAP45 (cilia and flagella associated protein 45)
- CGGBP1 (CGG triplet repeat binding protein 1)
- CHMP2B (charged multivesicular body protein 2B)
- CHRDL1 (chordin like 1)
- CIAPIN1 (cytokine induced apoptosis inhibitor 1)
- CIZ1 (CDKN1A interacting zinc finger protein 1)
- CLASP2 (cytoplasmic linker associated protein 2)
- CLCN7 (Cl-/H+ antiporter 7)
- CLPX (caseinolytic mitochondrial matrix peptidase chaperone subunit X)
- CLTA (clathrin light chain A)
- COL1A1 (collagen type I alpha 1 chain)
- CR2 (complement C3d receptor 2)
- CRISP3 (cysteine rich secretory protein 3)
- CRK (CRK proto-oncogene, adaptor protein)
- CSK (C-terminal Src kinase)
- CTF1 (cardiotrophin 1)
- DENR (density regulated re-initiation and release factor)
- DIPK2B (divergent protein kinase domain 2B)
- DLGAP1 (DLG associated protein 1)
- DLGAP4 (DLG associated protein 4)
- DNAJC9 (DnaJ heat shock protein family (Hsp40) member C9)
- DPT (dermatopontin)
- DSG2 (desmoglein 2)
- DTL (denticleless E3 ubiquitin protein ligase adapter)
- DYRK2 (dual specificity tyrosine phosphorylation regulated kinase 2)
- EIF1AX (eukaryotic translation initiation factor 1A X-linked)
- ELP4 (elongator acetyltransferase complex subunit 4)
- EP400 (E1A binding protein p400)
- EPRS1 (glutamyl-prolyl-tRNA synthetase 1)
- ERG28 (ergosterol biosynthesis 28 homolog)
- ETS2 (ETS proto-oncogene 2, transcription factor)
- FCAR (Fc alpha receptor)
- FGFR2 (fibroblast growth factor receptor 2)
- FRS2 (fibroblast growth factor receptor substrate 2)
- FSHB (follicle stimulating hormone subunit beta)
- FZD9 (frizzled class receptor 9)
- GMNN (geminin DNA replication inhibitor)
- GNB5 (G protein subunit beta 5)
- GPR12 (G protein-coupled receptor 12)
- GTF2E2 (general transcription factor IIE subunit 2)
- GTF3C1 (general transcription factor IIIC subunit 1)
- GYS1 (glycogen synthase 1)
- GZMH (granzyme H)
- HLTF (helicase like transcription factor)
- HMGXB4 (HMG-box containing 4)
- HTR5A (5-hydroxytryptamine receptor 5A)
- IFT81 (intraflagellar transport 81)
- KANSL1L (KAT8 regulatory NSL complex subunit 1 like)
- KCNMA1 (potassium calcium-activated channel subfamily M alpha 1)
- LOC440434
- MICOS10P1 (MICOS10 pseudogene 1)
- MSH6 (mutS homolog 6)
- NAXD (NAD(P)HX dehydratase)
- NFATC3 (nuclear factor of activated T cells 3)
- NOTCH1 (notch receptor 1)
- NR0B1 (nuclear receptor subfamily 0 group B member 1)
- PCNX4 (pecanex 4)
- PLEKHH3 (pleckstrin homology, MyTH4 and FERM domain containing H3)
- PLS1 (plastin 1)
- PMAIP1 (phorbol-12-myristate-13-acetate-induced protein 1)
- PTK2B (protein tyrosine kinase 2 beta)
- PTPRF (protein tyrosine phosphatase receptor type F)
- RPL39L (ribosomal protein L39 like)
- SCCPDH (saccharopine dehydrogenase (putative))
- SMC1A (structural maintenance of chromosomes 1A)
- STK10 (serine/threonine kinase 10)
- TCTA (T cell leukemia translocation altered)
- TMEM258 (transmembrane protein 258)
- TMEM50A (transmembrane protein 50A)
- TRIM13 (tripartite motif containing 13)
- XPNPEP3 (X-prolyl aminopeptidase 3)
- ZNF329 (zinc finger protein 329)

Down-regulated or lower (71):
- UBE3C (ubiquitin protein ligase E3C)
- ARHGEF2 (Rho/Rac guanine nucleotide exchange factor 2)
- CLSTN1 (calsyntenin 1)
- SSBP2 (single stranded DNA binding protein 2)
- EXT2 (exostosin glycosyltransferase 2)
- MPP3 (MAGUK p55 scaffold protein 3)
- CTSS (cathepsin S)
- CATSPERG (catsper channel auxiliary subunit gamma)
- F7 (coagulation factor VII)
- GRN (granulin precursor)
- YJU2 (YJU2 splicing factor homolog)
- DDX49 (DEAD-box helicase 49)
- NSUN6 (NOP2/Sun RNA methyltransferase 6)
- ABCB6 (ATP binding cassette subfamily B member 6 (LAN blood group))
- SLC5A6 (solute carrier family 5 member 6)
- DNAH17 (dynein axonemal heavy chain 17)
- AKR1C1 (aldo-keto reductase family 1 member C1)
- CFLAR (CASP8 and FADD like apoptosis regulator)
- ASMT (acetylserotonin O-methyltransferase)
- CUL9 (cullin 9)
- BUB1 (BUB1 mitotic checkpoint serine/threonine kinase)
- AP3D1 (adaptor related protein complex 3 subunit delta 1)
- RREB1 (ras responsive element binding protein 1)
- AURKA (aurora kinase A)
- CTBS (chitobiase)
- CAV1 (caveolin 1)
- TARBP1 (tRNA guanosine 2 -O-methyltransferase TARBP1)
- RSRP1 (arginine and serine rich protein 1)
- KIF3B (kinesin family member 3B)
- CBL (Cbl proto-oncogene)
- CADM1 (cell adhesion molecule 1)
- MTNAP1 (mitochondrial nucleoid associated protein 1)
- FAM53B (family with sequence similarity 53 member B)
- KIF3C (kinesin family member 3C)
- POU3F2 (POU class 3 homeobox 2)
- SPDL1 (spindle apparatus coiled-coil protein 1)
- NPEPL1 (aminopeptidase like 1)
- RETREG2 (reticulophagy regulator family member 2)
- AKT1 (AKT serine/threonine kinase 1)
- GPR63 (G protein-coupled receptor 63)
- DNAJC6 (DnaJ heat shock protein family (Hsp40) member C6)
- DDX28 (DEAD-box helicase 28)
- KCTD5 (potassium channel tetramerization domain containing 5)
- TSKU (tsukushi, small leucine rich proteoglycan)
- LRRC15 (leucine rich repeat containing 15)
- ADAM18 (ADAM metallopeptidase domain 18)
- REX1BD (required for excision 1-B domain containing)
- DHPS (deoxyhypusine synthase)
- KCNA6 (potassium voltage-gated channel subfamily A member 6)
- HEG1 (heart development protein with EGF like domains 1)
- GATA3 (GATA binding protein 3)
- DPY19L2P2 (DPY19L2 pseudogene 2)
- ALDH6A1 (aldehyde dehydrogenase 6 family member A1)
- BGN (biglycan)
- XBP1 (X-box binding protein 1)
- OR7E47P (olfactory receptor family 7 subfamily E member 47 pseudogene)
- ARID5B (AT-rich interaction domain 5B)
- CDKN2D (cyclin dependent kinase inhibitor 2D)
- NOP14-AS1 (NOP14 antisense RNA 1)
- PTGDR (prostaglandin D2 receptor)
- NRXN2 (neurexin 2)
- BLVRB (biliverdin reductase B)
- EIF3M (eukaryotic translation initiation factor 3 subunit M)
- RGS2 (regulator of G protein signaling 2)
- CD53 (CD53 molecule)
- ISYNA1 (inositol-3-phosphate synthase 1)
- PPP1R14B (protein phosphatase 1 regulatory inhibitor subunit 14B)
- STAMBP (STAM binding protein)
- CENPS (centromere protein S)
- RPA1 (replication protein A1)
- ATF7IP (activating transcription factor 7 interacting protein)

Set: CPC001 HA1E 24H-t 98475-10.0
